# CPC007 HT29 6H-ncgc00183226-01-10.0

Organism: Homo sapiens
Source: Enrichr library LINCS L1000 Chem Pert
Set type: genes differentially expressed after treatment with a drug or compound
Resource: https://clue.io/

Up-regulated or higher (15):
ABCD3, ADH5, ARL2BP, CCDC33, CCDC40, CDC27, COQ8A, DDX19A, DPY19L2P2, IDH1, MIF, RADX, SOX11, TFDP1, UFM1

Down-regulated or lower (29):
ALDH9A1 ALDOA APMAP BRD3OS CA5BP1 CAPRIN1 CDKN2A CLEC1B CYLD DUSP7 EPS8 FSD1 HHLA1 ITGB3 JMJD7 LSM14A NPBWR2 NR2F6 NUP188 PMP22 PMPCA PNLIPRP2 PTMA RARB SIGLEC8
SPICE1 ST3GAL6 ZWILCH ZWINT
